Myotonic Dystrophy 2 Markers In Human Quadriceps Muscles GSE47968
Mus musculus, Enrichr library HDSigDB Mouse 2021

Study: GSE47968
Set type: gene signatures collected for Huntington's disease research
Resource: https://www.hdinhd.org/

Genes (1517):
Aaas, Aak1, Abcb8, Abcc2, Abcc6, Abcd3, Abcf2, Abhd12, Abi2, Abi3bp, Abl1, Ablim1, Acacb, Acap3, Ackr2, Acp2, Acsf2, Acsl6, Actc1, Actg1, Actr1b, Actr3, Acvr2a, Adam33, Adamts1,
Adamts13, Adamts6, Adamts9, Adcy6, Adgrv1, Adnp2, Adprs, Afap1, Afap1l1, Agk, Agpat1, Agpat5, Agps, Agrp, Ahdc1, Ahnak, Aif1l, Aimp1, Akap13, Akap9, Akt3, Aldh1a2, Aldh3a2, Alk, Alms1,
Alox15, Als2, Amph, Anapc1, Angpt2, Ank1, Ank3, Ankib1, Ankrd10, Ankrd16, Ankrd27, Ankrd28, Ankrd9, Ano10, Anp32b, Anxa2, Ap1s2, Ap2b1, Ap3d1, Ap5b1, Apbb1, Apoe, App, Aptx, Arb2a,
Areg, Arfgap1, Arfgap2, Arhgap20, Arhgap22, Arhgap24, Arhgap28, Arhgap42, Arhgap9, Arhgef11, Arhgef12, Arhgef18, Arhgef2, Arhgef33, Arhgef4, Ark2c, Arl8b, Armc12, Armc8, Armcx4, Armh3, Armh4, Arpc1b, Arpc5l, Arpp21,
Arrdc4, As3mt, Asph, Atad2, Atad2b, Atf4, Atg7, Atp11a, Atp11b, Atp13a3, Atp2c2, Atp6v1b2, Atp7a, Atxn2, Aup1, Axl, B3glct, B3gnt6, Bace1, Bach1, Bach2, Bad, Bambi, Baz2a, Bbx,
Bcl11a, Bcor, Bdp1, Becn1, Best3, Bex3, Bin1, Birc3, Bloc1s4, Blvrb, Bmper, Bms1, Bnc2, Bnip5, Borcs8, Bpi, Bpifb6, Bptf, Brd3, Brinp2, Brwd3, Btaf1, Btbd2, Btbd7, Btn2a2,
Btnl9, C2cd4a, C2cd4b, C4b, Cab39l, Cabin1, Cacna1b, Cacna1s, Cacna2d4, Cacng1, Cad, Calca, Calcoco1, Cald1, Camk2b, Camk2d, Camk2g, Camkv, Camsap2, Cand1, Capn5, Caprin2, Card14, Cask, Caskin1,
Catip, Cavin3, Cbfa2t2, Cbfb, Cbl, Cby1, Ccar1, Ccdc12, Ccdc13, Ccdc14, Ccdc40, Ccdc8, Ccdc80, Ccdc88a, Ccdc93, Ccl25, Ccna1, Ccnb1, Ccnq, Ccsap, Cct4, Cct5, Cct7, Cd27, Cd63,
Cd8a, Cdc42, Cdc42bpb, Cdc42ep3, Cdh10, Cdh23, Cdhr2, Cdk11b, Cdk12, Cdk13, Cdk4, Cdk5rap2, Cdkn1a, Cdnf, Cdr2, Cdyl, Cebpb, Cecr2, Celf1, Celf2, Cep128, Cep135, Cep170b, Cep290, Cep350,
Cep57, Cep72, Cep85, Cep95, Cerkl, Cers5, Cfap20dc, Cfap74, Cfhr1, Cfhr4, Chchd4, Chd1l, Chd3, Chd4, Chd6, Chd7, Chd9, Chdh, Chek1, Chek2, Chgb, Chpf2, Chrd, Chrdl1, Chrna1,
Chrna3, Chsy1, Chtf8, Ciart, Cilk1, Cilp, Cimip2b, Cirbp, Ciz1, Ckap2, Clasp2, Clcn1, Clcn2, Cldnd2, Clec1a, Clip1, Clip2, Clk1, Cln8, Clrn1, Clstn2, Cnbp, Cnga2, Cnn3, Cnnm2,
Cnppd1, Cnrip1, Cntnap3, Coa8, Cobll1, Col12a1, Col16a1, Col19a1, Col24a1, Col2a1, Col4a6, Col5a2, Col6a1, Cops5, Coro1c, Coro7, Cox5a, Cox6a2, Cox8a, Cpe, Cpn2, Cpne4, Cpne6, Cpne8, Cpt2,
Creld2, Crispld1, Crocc2, Cry1, Csf1r, Csmd2, Csmd3, Csn2, Csnk1a1, Ctdsp1, Ctdspl, Ctnnd1, Ctsc, Cubn, Cul2, Cul9, Cxcl3, Cxcr3, Cyb561a3, Cyp20a1, Cyp26b1, Cyren, Cysrt1, Daam1, Dand5,
Dapk1, Dapk2, Daxx, Dbf4, Dcaf7, Dcdc2c, Dclk1, Dcst2, Dctpp1, Ddah1, Ddit4, Ddx24, Ddx27, Ddx41, Ddx42, Ddx55, Deaf1, Dennd1a, Deptor, Des, Desi2, Dgki, Dhps, Dhrs4, Diaph2,
Dlg1, Dlgap4, Dlx1, Dmrtc2, Dna2, Dnaaf4, Dnah11, Dnah6, Dnajb14, Dnajb6, Dnajc16, Dnase2b, Dnm2, Dnm3, Dnmt1, Doc2a, Dock3, Dok7, Dpep2, Draxin, Dsel, Dst, Dtnb, Dtx1, Dtx4,
Dusp13, Dusp16, Dvl1, Dync1i2, Dync2h1, Dyrk2, Dzank1, Dzip1l, E2f3, Eda2r, Edc4, Edem3, Edil3, Edn2, Eef1b2, Eef2, Efcab7, Efcc1, Efna3, Egfr, Egr1, Ehmt1, Eif2b4, Eif2d, Eif3b,
Eif3c, Eif3h, Elavl1, Elavl2, Elavl3, Elp1, Emc1, Emd, Eml4, Eno2, Enox2, Enpep, Enpp6, Eola1, Ep300, Epb41l3, Epb41l4b, Epb41l5, Epha4, Ephx4, Epm2a, Erap1, Erbb3, Ercc6l2, Ets2,
Exoc3, Exoc4, Exosc4, Ezh2, F11, F12, F2rl1, Faah, Fam107b, Fam114a1, Fam13a, Fam174b, Fam181b, Fam184b, Fam221a, Fam227b, Fam89b, Fancg, Fas, Fastk, Fat1, Fat4, Fbxo30, Fbxo33, Fbxo41,
Fbxo44, Fbxo5, Fbxo6, Fbxw5, Fcgrt, Fdxr, Fer1l4, Fez2, Fezf2, Fgfr3, Fggy, Fhad1, Fhl3, Fhod1, Fkbp14, Fkbp1a, Flt3, Fmr1, Fndc3b, Focad, Foxl2, Foxn4, Foxp4, Frem1, Fsd1l,
Fst, Fth1, Fuca2, Fut8, Fyb2, Fzd1, Fzd5, Fzd6, Fzd8, Gabrb3, Gadd45a, Gal3st4, Galns, Galnt7, Galntl6, Gart, Gata6, Gatm, Gcnt2, Gda, Gdnf, Gfap, Gfra1, Ggt1, Gimap3,
Gipc1, Gipr, Glg1, Glrb, Glt1d1, Glyctk, Gmeb1, Gmip, Gml2, Gnas, Gnat1, Gnb4, Gnl1, Gnptab, Golga2, Golga3, Golgb1, Gon4l, Got1l1, Gpbar1, Gpcpd1, Gpkow, Gpr135, Gpr157, Gpr3,
Gprin1, Gpx2, Gramd4, Grk2, Grk3, Grsf1, Gse1, Gsk3b, Gstp1, Gtf2i, Gtf2ird2, Gtf3a, Gucy1b2, Guf1, Guk1, Gys2, Haghl, Hand2, Hapln3, Hax1, Hbegf, Hcfc2, Hcls1, Hdac6, Hddc2,
Hdgfl1, Hdgfl3, Heatr5b, Hectd1, Hectd3, Hectd4, Hecw2, Helz, Herc1, Hes3, Hes5, Hfm1, Hhatl, Hif1a, Hinfp, Hivep1, Hjurp, Hmbox1, Hmcn2, Hmgb3, Hmgn1, Hmgn3, Hnrnpu, Hnrnpul1, Hook2,
Hotair, Hotairm1, Hoxa10, Hoxa3, Hoxd3, Hp1bp3, Hpgd, Hsf1, Hspd1, Hspg2, Hsph1, Htt, Idh2, Idh3g, Ids, Ifitm5, Ifnlr1, Ifrd2, Ift122, Ift20, Ift52, Ift57, Igfl3, Ighg1, Ighm,
Igsf21, Ikbkg, Il17rd, Il22ra1, Ilf3, Impdh1, Impdh2, Ino80d, Inpp4b, Inpp5j, Ints11, Ipo13, Ippk, Iqgap1, Iqsec1, Iscu, Itga3, Itga9, Itgb1, Itpr2, Itsn1, Jade1, Jak1, Jak3, Jakmip2,
Jam3, Jazf1, Jcad, Jrk, Jtb, Kank1, Kank2, Kank4, Kansl1l, Katnal2, Kazn, Kbtbd11, Kbtbd6, Kbtbd7, Kcnh2, Kcnip1, Kcnj16, Kcnn2, Kcnn4, Kcnq5, Kcnt2, Kcp, Kdf1, Kdg4, Kdm1b,
Kdm4c, Kdm5b, Kdm6b, Khdrbs2, Khnyn, Kif13a, Kif13b, Kif1a, Kif26b, Kif2a, Kif9, Kir3dl1, Klc1, Klc2, Klf13, Klf5, Klhl12, Klhl13, Klhl18, Klhl2, Klhl29, Klk1b3, Klk4, Kmt2b, Kmt2c,
Kmt2e, Knstrn, Krt40, Krt71, Krt81, Krt83, Krt86, Krtap1-4, Krtap2-21, Krtap9-21, Kynu, L3mbtl4, Lama2, Lama5, Lamb2, Lamc1, Lamp1, Large1, Las1l, Lbr, Lcmt2, Lcp2, Ldlrap1, Letmd1, Lim2,
Lima1, Limch1, Lin9, Lmf1, Lmo7, Lmx1a, Lnx1, Loxl4, Lpcat1, Lpin3, Lrch3, Lrch4, Lrig1, Lrp11, Lrp4, Lrrc20, Lrrc24, Lrrc28, Lrrc34, Lrrc46, Lrrc59, Lrrc8b, Lrrk2, Lrtm1, Lsm1,
Lsr, Lss, Ltbp2, Ltbp4, Luc7l, Ly6l, Lyl1, Macf1, Macroh2a1, Mad1l1, Madd, Mafg, Mafk, Mageb18, Mageb4, Man1c1, Man2a2, Maneal, Map2k5, Map3k12, Map3k14, Map3k5, Map3k7cl, Map4, Map4k4,
Map6d1, Mapk12, Mapk1ip1l, Mapk8ip3, Marchf10, Mark3, Marveld1, Masp1, Mast2, Mat1a, Max, Mbd1, Mbd5, Mbnl1, Mbnl2, Mbp, Mcm4, Mcm5, Mcm6, Mcrip2, Mdc1, Mdh1, Mdm2, Me3, Med1,
Mef2a, Mef2d, Mefv, Meg3, Meis1, Melk, Meltf, Mettl1, Mettl22, Mettl6, Mff, Mfhas1, Mfsd1, Mfsd2a, Mga, Mib1, Micall2, Mier1, Mier3, Miga1, Mme, Mmp16, Mocs1, Mogat1, Mon2,
Morn4, Morn5, Mphosph10, Mpped2, Mrap, Mrc2, Mri1, Mroh2a, Mroh6, Mrpl37, Mrps7, Mrtfb, Mrto4, Msantd1, Msi1, Msi2, Mst1, Msto1, Mtmr10, Mtmr7, Mto1, Mtr, Mtss1, Mturn, Muc4,
Musk, Mx2, Mxd3, Mxd4, Mybph, Mycbp, Mycbp2, Myh14, Myh4, Myh8, Myo15b, Myo1e, Myo6, Myo7b, Myo9a, Myom1, Myt1l, Naa16, Naa40, Nab1, Nab2, Nadsyn1, Nae1, Nars2, Nasp,
Nav3, Nbeal1, Ncam1, Ncapd2, Ncapd3, Ncbp1, Ncf1, Nck2, Nckap5, Ncoa2, Ncoa6, Ncor2, Ncstn, Nde1, Ndfip1, Ndufb4, Ndufs7, Necab1, Necab2, Nectin1, Nectin2, Nefh, Negr1, Nelfa, Nes,
Nf1, Nhsl1, Nid2, Nisch, Nkd2, Nlrx1, Nme9, Nmnat3, Nog, Nol10, Nol12, Nol4l, Nomo1, Nop2, Notch2, Noxo1, Npc1, Nphp1, Npnt, Npsr1, Nr2f1, Nr2f2, Nr5a2, Nrde2, Nrep,
Nsd1, Nsd2, Nt5c1b, Nt5dc2, Nubp2, Nudcd3, Nudt3, Nup188, Nup205, Nup210l, Nup93, Nwd1, Nxph1, Nynrin, Obscn, Obsl1, Ociad1, Ocstamp, Odf2, Ofd1, Oga, Oplah, Osbpl2, Osbpl6, Osbpl8,
Osbpl9, Ostn, Otop2, Otos, Otud1, P4hb, Pabpn1, Pacsin1, Paf1, Pafah1b1, Pah, Pak5, Pald1, Pam16, Pank2, Papolg, Papss1, Pard3, Pard6g, Parp4, Pax4, Paxip1, Pcbp3, Pcdha3, Pcdha8,
Pcdha9, Pcdhgc3, Pcgf1, Pcnt, Pcnx2, Pcp2, Pdap1, Pdcd11, Pde11a, Pde4b, Pde4c, Pde4d, Pde5a, Pde6h, Pde8a, Pde8b, Pdgfc, Pdlim2, Pdlim3, Pdlim5, Pdlim7, Peg10, Pex10, Pex5l, Pfas,
Pfn2, Pgp, Pgr, Phf10, Phf21a, Phf23, Phf8, Phka1, Phkg2, Phyh, Pi4k2b, Pi4ka, Picalm, Piezo2, Pigh, Pik3r3, Pikfyve, Pip4p2, Pip5k1b, Pitpnm1, Pkd1, Pkd1l1, Pkdcc, Pkig, Pkm,
Pkp1, Pkp4, Pla2g12a, Pla2g4f, Plau, Plce1, Plec, Plekha2, Plekha5, Plekha6, Plekha7, Plekhb2, Plekhg4, Plekhg5, Plg, Plin4, Plpp1, Plpp5, Plppr2, Plxdc2, Plxna3, Pmaip1, Pnck, Pnisr, Pnn,
Pnpla3, Pnpla7, Pnrc1, Pnrc2, Pogz, Pold3, Polg, Poln, Polr2a, Polr3b, Popdc2, Pou3f4, Pou4f2, Pou5f2, Ppargc1b, Ppil3, Ppm1d, Ppm1j, Ppp1r12a, Ppp1r12b, Ppp1r16b, Ppp1r1b, Ppp1r26, Ppp1r35, Ppp1r36,
Ppp1r37, Ppp2r1b, Ppp2r5a, Ppp6r2, Pram1, Prdm2, Prep, Prepl, Prickle2, Prkar1a, Prkd1, Prkdc, Prob1, Prodh2, Proser1, Prr14l, Prr18, Prrc2a, Prrc2b, Prrt4, Prss22, Prss36, Prune2, Psd2, Psmf1,
Pstpip2, Ptcd3, Ptgr1, Pth1r, Ptk2b, Ptn, Ptpn18, Ptpn2, Ptpn21, Ptpn9, Ptprb, Ptprd, Ptprf, Ptprk, Ptprn, Ptprn2, Pygl, Pyy, R3hcc1, Rab24, Rab3b, Rad54l2, Raf1, Rai2, Ralgapa2,
Ralgds, Ramp1, Ranbp2, Rap1gds1, Rap2a, Raph1, Rara, Rarg, Rasa1, Rasa4, Rasal1, Rbm3, Rbm47, Rbms3, Rcbtb1, Rcbtb2, Rcc1, Rccd1, Rce1, Reln, Reps2, Rexo5, Rfc5, Rfng, Rgs2,
Rgs4, Rhoc, Rhod, Rims1, Riok3, Rnf10, Rnf122, Rnf126, Rnf130, Rnf14, Rnf144a, Rnf150, Rnf167, Rnf19b, Rnf2, Rnf31, Rnf8, Rnps1, Rock1, Rpl3l, Rps19, Rps3, Rps6ka5, Rrbp1, Rreb1,
Rrp15, Rrp8, Rttn, Rufy3, Runx1, Runx3, Ruvbl1, Rwdd1, Rwdd3, S100a9, Sack1g, Sacm1l, Sall2, Sap130, Sbf2, Sc5d, Scaf8, Scarb2, Scarf2, Scfd1, Schip1, Scn1b, Scn8a, Scpep1, Sdhd,
Sec14l1, Sec16a, Sec24a, Sec61a2, Sec63, Secisbp2, Selenon, Sema3b, Sema4d, Senp3, Septin3, Septin7, Septin9, Sesn3, Setd3, Setd5, Setmar, Setx, Sez6l, Sf3b3, Sgcz, Sgf29, Sgsm2, Sgsm3, Sgta,
Sh3bp1, Sh3tc1, She, Shisa7, Siglecl2, Sil1, Simc1, Sin3a, Sipa1l2, Sirt2, Skor1, Slc12a4, Slc12a5, Slc13a3, Slc1a7, Slc25a17, Slc25a38, Slc26a6, Slc27a1, Slc2a13, Slc2a4, Slc2a8, Slc30a3, Slc36a1, Slc38a1,
Slc38a3, Slc44a2, Slc44a5, Slc4a4, Slc52a2, Slc5a11, Slc6a11, Slc72a1, Slc7a11, Slc7a2, Slc7a6, Slc9a3, Slit2, Smarca4, Smarcc1, Smarcc2, Smarce1, Smim13, Smim14, Snrpn, Snx1, Snx14, Snx15, Snx19, Snx7,
Sohlh2, Sox11, Sox4, Spag17, Spata18, Spata3, Spata45, Spcs1, Speg, Spen, Spin1, Spns1, Spock2, Spon2, Sppl3, Sptan1, Sptlc1, Srcap, Srek1ip1, Srgap1, Srgap2, Srgap3, Srp19, Srrm1, Ssb,
Ssh1, Ssr2, St3gal3, St6galnac5, St8sia1, Stau2, Steap3, Stim2, Stk10, Stk11ip, Stk24, Stk39, Stmn1, Stom, Stox1, Strn, Stx2, Sugct, Sugp2, Sun1, Susd4, Suz12, Svep1, Svip, Sympk,
Syn1, Syne1, Synpo2, Synrg, Sypl2, Syt14, Sytl2, Sytl5, Tab3, Tacstd2, Taf1, Tamalin, Taok1, Tarbp2, Tasor, Tasor2, Tbc1d1, Tbc1d16, Tbc1d4, Tbl1x, Tbx2, Tbx20, Tbx6, Tc2n, Tcf7l1,
Tcf7l2, Tcp11l1, Tcta, Tctn1, Tctn3, Tdrd5, Tent4a, Tent5a, Tep1, Terf2, Tet1, Tfcp2l1, Tg, Tgfb2, Tgfb3, Tgif2, Thada, Them6, Thnsl2, Thoc2l, Thrb, Tinagl1, Tjap1, Tlcd5, Tle4,
Tle6, Tmc3, Tmcc3, Tmeff1, Tmem101, Tmem107, Tmem120a, Tmem131, Tmem135, Tmem143, Tmem158, Tmem176b, Tmem183a, Tmem19, Tmem200a, Tmem201, Tmem212, Tmem218, Tmem25, Tmem253, Tmem267, Tmem269, Tmem37, Tmem39b, Tmem47,
Tmem50a, Tmem50b, Tmem59, Tmem63a, Tmem79, Tmem89, Tmprss12, Tmprss9, Tmtc1, Tnfrsf10b, Tnfrsf21, Tnfrsf9, Tnik, Tnip2, Tnrc18, Tnrc6b, Tns3, Tom1l2, Tomt, Top1, Tor1aip1, Tppp2, Tpst2, Tpte, Tpx2,
Trafd1, Traip, Trak1, Trgc3, Tril, Trim32, Trim44, Trim47, Trip13, Tro, Trpc2, Trrap, Trub2, Tsc22d1, Tsc22d2, Tshz2, Tspan12, Tspan3, Tspoap1, Tspyl4, Tstd1, Tstd2, Ttbk1, Ttc21a, Ttc28,
Ttll11, Ttll5, Tulp4, Tut7, Tvp23b, Txnl1, Txnl4a, Tyms, Uba1, Ube2h, Ube2i, Ube2j1, Ube2m, Ube2q2, Ube2u, Ubl4a, Ubn1, Ubr3, Ubr5, Ucp3, Ufsp2, Ulbp1, Unc5b, Unc80, Upk2,
Upk3a, Upk3b, Usf2, Usp11, Usp54, Usp7, Utp14a, Vdac2, Vdac3, Vegfa, Vgll4, Vim, Vipr2, Vit, Vmp1, Vps37c, Vps41, Vsig10, Vstm2l, Vsx1, Vwa5b2, Wdfy2, Wdfy3, Wdpcp, Wdr19,
Wdr64, Wdr86, Wee2, Whrn, Wiz, Wls, Wnt6, Xdh, Xirp2, Xkr9, Xpo1, Xpo5, Xpo6, Yap1, Zan, Zbed4, Zbtb49, Zbtb7a, Zc3h15, Zc3h7a, Zc3hc1, Zcrb1, Zdhhc23, Zdhhc4, Zfand3,
Zfp36l1, Zfp36l2, Zfp82, Zfyve19, Zfyve21, Zhx2, Zic2, Zkscan5, Zmiz2, Zmym2, Zmym3, Znhit6, Znrd2, Zrsr2-ps1, Zscan18, Zswim4, Zzef1
